Organism: Homo sapiens
Source: Enrichr library LINCS L1000 Chem Pert
Set type: genes differentially expressed after treatment with a drug or compound
Resource: https://clue.io/

Up-regulated or higher (38):
- SFRP1 (secreted frizzled related protein 1)
- GADD45A (growth arrest and DNA damage inducible alpha)
- SAT1 (spermidine/spermine N1-acetyltransferase 1)
- IFI16 (interferon gamma inducible protein 16)
- RPL39L (ribosomal protein L39 like)
- PDGFD (platelet derived growth factor D)
- SLC47A1 (solute carrier family 47 member 1)
- CALML3 (calmodulin like 3)
- SRGN (serglycin)
- TRIM22 (tripartite motif containing 22)
- TRIM2 (tripartite motif containing 2)
- TUSC3 (tumor suppressor candidate 3)
- ACSL1 (acyl-CoA synthetase long chain family member 1)
- CDKN1A (cyclin dependent kinase inhibitor 1A)
- LXN (latexin)
- TXNIP (thioredoxin interacting protein)
- DDB2 (damage specific DNA binding protein 2)
- CSTA (cystatin A)
- DDIT4 (DNA damage inducible transcript 4)
- SPINT2 (serine peptidase inhibitor, Kunitz type 2)
- TBC1D9B (TBC1 domain family member 9B)
- S100A8 (S100 calcium binding protein A8)
- ALDH1A3 (aldehyde dehydrogenase 1 family member A3)
- TBC1D9 (TBC1 domain family member 9)
- HLA-B (major histocompatibility complex, class I, B)
- KRT13 (keratin 13)
- TPM2 (tropomyosin 2)
- KRT7 (keratin 7)
- LSR (lipolysis stimulated lipoprotein receptor)
- ALDH3A2 (aldehyde dehydrogenase 3 family member A2)
- CD9 (CD9 molecule)
- TM7SF2 (transmembrane 7 superfamily member 2)
- GDF15 (growth differentiation factor 15)
- S100A2 (S100 calcium binding protein A2)
- SYT1 (synaptotagmin 1)
- CSGALNACT1 (chondroitin sulfate N-acetylgalactosaminyltransferase 1)
- MSH6 (mutS homolog 6)
- FADS1 (fatty acid desaturase 1)

Down-regulated or lower (26):
ATF3 C6orf62 CCND2 CHAC1 CITED2 CLEC11A CX3CR1 EFHD1 FABP1 GRWD1 HAL HSPA8 IGHM IGLL1 MAF MAPKAPK5 NEAT1 ODC1 PAICS PDLIM1 PLCXD1 PODXL PTGER2 RPIA TTR
ZIC1

Set: LJP009 MCF7 24H-olaparib-10
